# P300 Cbp Axis Lethal GSE162564 2

Organism: Homo sapiens
Source: Enrichr library RNAseq Automatic GEO Signatures Human
Set type: genes differentially expressed between conditions of a GEO RNA-seq study

Up-regulated or higher (250):
ABCA5, ABCA7, ABCD3, ACAP3, ACTB, ADARB1, ADD3, ADI1, ADIPOR2, AFF4, AHNAK2, AHR, ALDOC, ALPK3, APBB2, APLP2, APMAP, APOLD1, ARL6IP1, ARRDC3, ARRDC4, ATF3, ATG2A, ATG4A, ATG4B,
ATP10D, ATRN, BAHCC1, BAIAP3, BNIP3L, BRD2, C1orf116, CADM1, CALCOCO1, CALM1, CCSER2, CDKN2B, CDKN2D, CEMIP2, CETN2, CFL1, CHCHD7, CIRBP, CMTM6, COQ2, CPNE1, CREG1, CTSB, CYBA, CYTH2,
CYTH3, DCUN1D2, DCXR, DGCR2, DHRS2, DMXL2, DNAJB1, DNAJC1, DNAJC6, DNM3, DUSP1, DUSP10, DUSP18, EFNB2, EFR3B, EIF4EBP2, ELOVL4, EME2, ENPP1, ENY2, ETFDH, EVI5, FAM220A, FAM234A, FDFT1,
FNBP1, FRYL, FSCN1, FTH1, FTL, FYN, GADD45B, GAS2L3, GCAT, GCDH, GLCCI1, GLCE, GNAI2, GPX4, GSN, H1-0, H2AX, H2BC21, H3-3A, H3-3B, HBG2, HEATR5A, HES6, HEXIM1, HMGCR,
HP1BP3, HTR7P1, HTT, HYCC1, ID2, IDI1, INPP4A, INSIG1, IQCN, IRF7, IRGQ, ISYNA1, JUN, JUND, KCTD21, KIAA0513, KIDINS220, KIF3A, KIF3B, KLC1, KLHDC2, KLHL12, KLHL24, KPNA2, KYAT3,
LACTB, LEPR, LIMA1, LINC02693, LNX1, LPIN1, LYRM9, LYST, MAP1LC3B, MAP2, MAPK8, MAPKAPK2, MAPKBP1, MAPRE2, MCRIP1, MICU2, MKNK1, MLLT3, MPHOSPH9, MT2A, MTHFR, MTM1, MVD, MXD4, NAP1L3,
NBPF1, NCOA3, NEU1, NFKBIZ, NPC1, NPC2, NRBP1, OAT, OGDH, PAG1, PCYOX1, PDPK1, PEG10, PEPD, PFKFB2, PIK3R3, PINK1, PITPNA, PITRM1, PLPPR2, PNPLA8, POLG, POLR2L, PPP1R2, PRMT2,
PTPN6, PTPRA, PTTG1IP, PYGB, QSOX1, RABGAP1, RETSAT, RIGI, RNF141, RP11-10O17.1, RRM2B, RSRP1, SAMHD1, SARAF, SAT1, SBNO1, SBNO2, SCN9A, SERPINI1, SERTAD1, SESN3, SH3GL2, SKP1, SLC25A1, SLC2A13,
SLC38A2, SLC66A3, SLC6A10P, SLX4, SPAG9, SPRING1, SPTAN1, SQSTM1, SREBF1, SRGAP2B, STAT1, STAT2, STAT3, STIM2, STK17B, STPG4, STRADA, STX7, SYNM, TAF9, TAX1BP3, TCF25, TCN2, TIPARP, TLN2,
TOM1, TOM1L2, TPPP, TRIM62, TTL, TUBA1A, TUBB4B, TUFT1, TWSG1, TXNIP, UBE2D4, UBE2S, VPS8, WASHC4, WDR47, XPR1, YPEL1, ZC3H10, ZNF28, ZNF347, ZNF445, ZNF592, ZNF761, ZSWIM6, ZYG11B

Down-regulated or lower (250):
SORD, TMEFF2, IGF2BP3, CCDC74A, KIF12, ASB9, TMEM184A, DNAJC22, PARP9, TSPOAP1, DENND1B, CREB3L4, GDF15, INPP4B, AKR1C3, TRMT1, GGT1, UBE2E1, ABCC2, GLYATL1, PDE4D, RAP1GAP, NPR3, PPP1R14B, SLC35F2,
HDGF, DNPH1, SLC7A11, TYRO3, PMEPA1, LAD1, CACNA2D1, ACY1, PHLDB2, SLC43A3, A1CF, RAD51D, NOP2, HMGCS2, MYC, TGIF2, SH2D4A, AEN, FABP5, WDR43, STARD10, ADCY3, GPC6, IQANK1, RYR2,
TXNDC15, SMOC1, KCTD15, DNALI1, MSI2, DDIT4L, GSTO2, RCN1, C19orf48P, E2F2, CTPS2, IARS1, ZNF704, GUCY1A1, SLC29A1, FAR2, PON2, QTRT1, KLK2, GSAP, ST6GAL1, QSER1, CPNE7, CCDC106, TLCD1,
SPTBN2, FAM216A, IMPDH1, PRAME, JADE2, MYO19, TNNT1, SFXN4, AMER3, MCPH1, PHF2, TMT1A, PYCR1, TOMM40L, TNS3, GALNT10, SRSF1, NOLC1, ETV4, SLITRK5, HEBP2, TPPP3, DCTD, AGBL5, RP11-382A20.3,
TCEA3, MRPL24, KIF14, PPIL1, BMPR1B, HNF4G, NES, SLC38A1, IGFBP3, FOXRED1, PTPRB, KBTBD11, PARP14, AMD1, UGT2B15, MACROH2A2, SLC7A2, CLPP, SPATA18, SLC18B1, RERG, CBS, ATL3, C2orf72, KAT2A,
ZNF692, AK4, MCM5, BEND3, DSC2, TIMCC, NOP16, CPLX2, TNC, ZNF618, TBL1XR1, AQP3, ENO1, SYT4, CACNB3, STAP2, THBS1, MYBPC1, MYO1A, FUCA2, VCAN, IRAK1, TMEM97, CFAP97, TCOF1,
GRIN3A, HSD3B7, TSPAN8, UFC1, LPP, VIL1, PPP1R1B, KLK4, ETS2, COL9A3, DTX3L, DCLRE1A, GTF3C6, PBLD, B3GLCT, SYK, MOCOS, SGK2, NIPAL2, ADAT2, ZG16B, TMEM144, MTHFD1L, PHETA2, TNFRSF10B,
TMEM123, TJP2, PPP1R9A, SLITRK6, NUPR1, NCR3LG1, AGO4, CHRNB2, C1orf216, PAICS, SERPINB6, WDR72, KCNMA1, AVPR1A, DNAAF5, DPAGT1, PON1, DLG3, ST7, PTCHD1, TMUB1, PKN1, SLC7A1, GLB1L2, BEX3,
MANEAL, HGF, GPM6A, CHST3, MTMR2, P2RX5, MMACHC, SRC, TRIB3, ALDH1B1, TRIB1, XPOT, APBA2, ALB, SINHCAF, NEURL1, NME1, MDFIC, MYO1C, NSMAF, CALHM2, BEX1, IFRD2, AGAP2, STEAP2,
CD24, GNG4, TRGC1, TLE5, POU6F1, GJA1, SYNE1, SLC1A5, NABP2, LPGAT1, PA2G4, TTC39A, MRTO4, CARD10, MATK, B4GALT2, CGREF1, TPD52L1, KLK3, INSYN1, FERMT1, FKBP10, CAB39L, COA7, ADGRG6

Study: GSE162564
